Organism: Homo sapiens
Source: Enrichr library SysMyo Muscle Gene Sets
Set type: genes differentially expressed in disease samples or models against controls
Resource: http://sys-myo.rhcloud.com/

Up-regulated or higher (98):
NEK1, HMGXB4, ZNF112, DBF4, KDM1B, HLF, AGO3, MIS18A, POLE2, RP11-499P20.2, SCAI, WDFY3, HECTD4, ARHGAP36, CENPU, RBM5, EWSR1, PRDM2, ZNF738, C4orf46, IFT88, EHBP1, ATP7B, CDK14, SSX3,
SKAP2, RBM12B, PELI2, CMTM7, FLVCR1, TANC1, G2E3, GREB1L, ZNF326, ZNF451, PLAG1, SIKE1, TNFRSF21, UNC13C, ZNF275, FAM13A-AS1, CXorf38, ZNF567, CTDSPL2, ELF2, POT1, PTPRK, BAZ2B, TMEM237, CPSF7,
RADX, PLIN3, NAPA, CTD-2095E4.5, KDM5A, VPS13B, CCDC34, ITPR1, RRAGB, RP11-93H24.3, NKAIN2, RPL13A, ABCA9, SCAF8, FAM161A, MIB1, PCDH9, KATNBL1, ALG10B, RAPGEF6, EPB41L3, RASA2, RBM39, DPYD, HERPUD2,
TRMT13, BCL10, TRRAP, ZMAT3, ARHGAP32, ZNF431, ZNF236, NCAPG2, MED13L, AP000769.1, GRAMD1C, HPRT1, CDIN1, PCF11, LPCAT2, ZNF501, PHIP, ZNF550, TRIM4, TXNDC16, ZNF518A, PI4K2B, ZNF136

Gene list: MGS645 Human skel musc age60to80y v age20to30y GSE47881
Study: GSE47881
